Organism: Homo sapiens
Source: CM4AI KOLF21J CRISPRi Gene Perturbation Atlas, Harmonizome

Up-regulated genes (290):
AADACL2, ACKR1, ADAMTSL5, ADH1B, ADH7, ALOXE3, ALYREF, AMBRA1, ANKRD33, APLN, APOBEC1, APOL6, ARHGAP15, ARHGAP5, ASIC3, ASPG, ASTE1, ASZ1, ATOSA, AVP, AVPR1A, B4GALNT2, BAHCC1, BHLHA9, BHLHE40,
BHMT2, BMAL1, BOD1L2, BPIFC, BTBD16, BTN3A3, C16orf78, C1orf105, C3AR1, C7, C7orf57, CABP4, CALCRL, CARD9, CCDC83, CDH17, CELA3A, CETP, CHID1, CHMP3, CIMIP2A, CIMIP2B, CIMIP6, CLDN10, CMTM5,
COXFA4L3, CPEB1, CPHXL2, CRLF1, CROCC2, CSTL1, CWF19L2, CXCL1, CYP20A1, CYP2F1, CYP3A43, DAW1, DBF4, DBX2, DDC, DDO, DEFB106B, DHRS7B, DLST, DMBT1, DMRTB1, DNAH14, DNAJB7, DRD4, DRG1,
DUOXA1, DUXB, EBLN1, ECI2, EDN1, EDN2, ELAVL4, ELF4, ELOVL2, ELOVL3, EMCN, ERICH3, ESAM, EXOC1L, F5, FAM131C, FAM240C, FAM25G, FAM3D, FAM86B2, FAM89B, FASTKD4, FCER2, FGF9, FLRT3,
GABRR1, GDF6, GDPD3, GFM1, GHRHR, GIMAP4, GJB6, GLP2R, GOLGA6A, GOLIM4, GPBAR1, GPN2, GPR22, GPRC5A, GRHL2, GRIN2D, GSE1, GSTM5, GUCY1A1, GZMA, H2AC1, H2BC3, HCRTR1, HGF, HHIPL2,
HMGA2, HTR1E, IFNE, IL17B, IL2RG, IL33, IP6K3, IRX5, ITGAD, ITIH2, JSRP1, KCNAB3, KCNJ1, KCNK9, KCNT1, KCNU1, KIAA2012, LAMTOR1, LCN1, LDHC, LIX1, LOC102724877, LPAR5, LRRC10B, LRRC31,
LRRN4CL, LYZL4, MKRN2OS, MPHOSPH9, MRPL16, MS4A8, MT3, MYADML2, MYBPC3, NANS, NAT16, NBPF8, NECTIN4, NEUROD2, NIBAN3, NKAPL, NLRP1, NNMT, NOTCH2NLR, NPIPB8, NT5C1A, NTAN1, NUTM2D, NXF1, OC90,
OCA2, OGN, OLAH, OLIG3, OR10AG1, OR10H1, OR2A12, OR2J2, OR2L3, OR56B2, P2RX2, P2RY8, PALB2, PARP14, PBOV1, PCDHB8, PCDHGB1, PEX5L, PHAX, PLA2G1B, PLPP4, PLVAP, PNMA6F, PODN, POLR2B,
PON1, POU4F1, PPP1R21, PPP2CA, PRDM12, PRR19, PRRT4, PRRX1, R3HDM2, RAB12, RAMAC, RAX, RB1, RBP3, RFXAP, RGCC, RHOC, RLBP1, RNF113B, ROPN1L, RORC, RPL22, RPRD1B, RRH, S100A14,
SACK1A, SAMD7, SBSN, SCNN1G, SH3BGRL2, SHOX2, SHROOM3, SIRPA, SIX3, SLC17A3, SLC25A27, SLC36A2, SLC6A4, SLC6A5, SMIM10L1, SMIM23, SMIM28, SMPD1, SOWAHB, SPAG8, SPATS2, SPEGNB, SPRED1, SRL, SRMS,
STMN4, SUGCT, SULT6B1, TAFA3, TAPBPL, TAS2R50, TBC1D26, TGM4, TGM6, THSD1, TLCD3A, TLDC2, TLR5, TM4SF1, TM4SF18, TM4SF20, TM4SF4, TMEM117, TMEM132D, TMEM270, TMEM271, TMEM71, TMOD4, TMPRSS15, TPBGL,
TRIM50, TRIM7, TTC24, TVP23C, UBN2, UGT2B7, ULBP1, USH1G, UTS2, VWA7, WDR64, WNT7B, ZNF337, ZNF367, ZNF726

Silenced gene: CABLES1
